PIGV
Homo sapiens, Harmonizome dataset CM4AI KOLF21J CRISPRi Gene Perturbation Atlas

phosphatidylinositol glycan anchor biosynthesis, class V. This gene encodes a mannosyltransferase enzyme involved in the biosynthesis of glycosylphosphatidylinositol (GPI). GPI is a complex glycolipid that functions as a membrane anchor for many proteins and plays a role in multiple cellular processes including protein sorting and signal transduction. The encoded protein is localized to the endoplasmic reticulum and transfers the second mannose to the GPI backbone. Mutations in this gene are associated with hyperphosphatasia mental retardation syndrome. Alternatively spliced transcript variants have been observed for this gene. [provided by RefSeq, Feb 2011] (NCBI Entrez Gene Database, 55650)

Set type: gene perturbation
Association: gene-gene perturbation associations by differential expression of gene A following perturbation of gene B
Measurement: gene expression by RNA-seq

Increased expression (204):
IL16, CARD9, UGT2B7, TMEM132E, MRC1, WDR93, LOC114841035, GRAP2, UTS2, SLC7A9, PCDHGA4, SCN10A, GMNC, OR2A14, CYP2C18, AQP7, AKNAD1, TEX53, HSD17B13, GLB1L, CPHXL2, CES4A, SCG2, RXFP1, HEATR9,
IL4I1, INHBC, GPR151, NAPSA, CHRNB3, ATXN2L, PARP3, SDR9C7, PDZD9, AADACL4, CYP26A1, SULT6B1, GRAP, GYS2, CYP7A1, MAS1, NMUR1, RTP4, OLIG1, PSCA, DSG3, RSPO3, SLC23A1, OTUD6A, EIF5,
TDRD6, KIAA2012, SMIM5, SPAG6, GPR75, GJA9, PTH, MAGEB4, HNF1A, TBX10, XKR3, C20orf202, RHCG, GPR33, LTB4R2, YIPF7, SPATS1, GUCY1A1, CLXN, FREY1, CATSPERZ, MISFA, CPHXL, BLNK, TSPO2,
TPBGL, CFHR3, KLHL35, NRN1, SLC22A16, FAM3D, FPR1, BPIFA2, IZUMO4, WNT11, HPR, IL4, GZMK, MYH13, TBX3, TCF23, CCR9, REELD1, SLC17A3, EMP1, APOC2, SCT, PRM1, CYP1A1, CYP2A6,
ZNF782, C11orf96, UBQLNL, POF1B, CLDN34, CEBPE, DNAH10, ABCG8, IL17REL, MBOAT4, TRIM29, C22orf42, FOXE3, CLEC18B, GAS2L2, OTP, PLCD4, TMEM31, SIGLEC15, ACSBG2, ITGB3, FGR, PRR35, PRPH, TEX12,
KLK15, THBD, LIME1, VWA7, LYL1, IHH, ADRA1B, WFDC13, FGF10, CD80, ICAM2, CCNO, RNASE9, IL33, TGM4, ITGAL, SLX1B, TMEM88, TRPM8, ANXA1, AMER3, POU3F3, SLX1A, GCM2, PDE10A,
RUNX1T1, RAB4A, UBE2J1, AKAP9, SAXO4, KCNA3, ATP6V1G2, IQCN, TMEM100, PARP1, PPP1R14C, KCNH8, SERPINE2, ZNF317, SFRP1, BMP2K, KLF8, PPFIBP2, H1-3, DYNLT1, PDE1B, LMO1, UNC13A, ZNF630, MMP16,
ASAP1, DNAH2, FUT2, PSKH2, SUOX, FAM227B, SLC47A2, UNKL, YIPF1, ADCY5, GPD2, BMAL2, ATXN7, ZNF700, NCAN, CCDC90B, HIBADH, RAB11FIP1, KHDRBS2, USP22, SSH1, WDR55, TMEM101, B3GALNT2, MAP7D1,
TSC22D1, CHMP1A, PDE4B, LYSMD2

Decreased expression (111):
MYORG EPB41L4A ZNF853 DCDC1 ADAMTS4 VPS53 DIXDC1 RGL4 RUMY3 SYPL2 ERICH6 SPDYE6 CCDC97 KRIT1 NACA HFE SDC1 MYL11 CFAP57 FZD8 SYNPO SGPP2 MARCHF10 MEX3B COX11
SCNN1G TRPV5 LILRB3 GADL1 ADIRF MYO16 ZNF324 KCNJ4 HRH4 ZNF441 NPNT PCDHB14 ZNF99 C17orf113 HRH1 COL20A1 CHRNG TACR2 ZFP57 SERPINE1 NOD2 SHC2 XKRX GGACT CALY
FNDC1 CPO RSPH10B2 C1orf105 LY6G5C SCUBE2 TM4SF19 ARL13A KLK4 KIAA1328 THAP10 ACSM6 KHDRBS3 MAP2K5 ATP2A3 DHX9 PLCXD2 GRAMD2B TRO METTL5 CHMP2A CHSY1 DIS3 FBXO45 AP1B1
EPB41L1 DNAJC13 CADPS HMGB3 CDH18 SLC25A46 RTCA NUMBL DCUN1D5 VIM KIAA0930 ANGPT4 ZEB1 MSR1 KLHL17 GMFB CRYZL2P-SEC16B RMDN2 PIBF1 VTI1B CYLD TSGA10IP GAB3 GALR1 NELFB
AHRR TXN EMILIN3 USO1 GLB1L2 CETN2 TMEM42 ZNF280D STARD3 UHRF1 RNF217
